Organism: Rattus norvegicus
Source: Enrichr library TG GATES 2020
Set type: genes differentially expressed in rat or human cells and tissues after a compound
Resource: https://toxico.nibiohn.go.jp/english/

Genes (221):
Abcb1a Abhd2 Abhd5 Adh4 Adora2b Afg2a Afmid Als2cl Apol9a Arhgef26 Aspm Atp9b Axin2 B4galt1 Bcor Birc5 Bub1 C1qa C1qb C1qc Cc2d2a Ccdc77 Ccl5 Ccna2 Ccnb1
Ccnb2 Ccng2 Cdc20 Cdca3 Cdca8 Cdkn1a Cdkn3 Cebpz Cenpf Ciapin1 Cib2 Clca2 Cldn10 Crat Crebrf Crppa Cryz Ctss Cyfip2 Cyp1a1 Cyp3a23-3a1 Cyp4a8 Cyp8b1 Ddc Depdc1
Dido1 Dixdc1 Dpm1 Dtx3l Eci1 Ect2 Efna5 Ehhadh Eif1a Esf1 Ethe1 Ets2 Fam13a Fam149a Fcna Fmo4 Foxa2 Gata6 Gbp2 Ggt5 Got1 Gpam Gsta3 Gstm3 Gtpbp4
H6pd Hdac2 Hmmr Hnrnpa2b1 Hnrnpu Hycc2 Hyi Hykk Hyls1 Id2 Ifitm3 Igtp Il6r Inhba Inpp5b Ip6k2 Irf2bp2 IRGM1 Jund Kcnk5 Kctd6 Kif11 Kif20a Kif20b Kif22
Klf9 Klhdc7a Knstrn Lancl1 Cdk1 LOC100366216 LOC100911030 LOC100912093 LOC100912167 LOC100912602 LOC102550246 LOC102553917 LOC102555400 Lpin1 Lpin2 Lratd2 Lurap1l Ly6e Ly75 Mak16 Map2k6 Me1 Meox2 Mfhas1 Mindy3
Mki67 Mknk2 Mrpl47 Mthfr Ncapd2 Ncaph Ndufaf4 Nectin2 Nfe2l2 Nfkbia Nfkbiz Nop58 Nrip1 Nsun4 Nuf2 Nusap1 Oas1a Odf2l Pabpc1l2a Pabpn1 Pak1ip1 Pard6b Parp14 Parp9 Pclaf
Pdp2 Per2 Pik3ap1 Polr1b Ppp1r10 Pprc1 Prc1 Prim1 Prmt2ip Prpf39 Psma7 Ptpn21 Racgap1 Rbm39 Rbpj Rchy1 Reep6 Rnf144b Rsrp1 RT1-Db1 Saxo6 Sgk1 Sh2d4a Sh3bp5 Shcbp1
Skil Slc1a4 Slc22a23 Slc25a15 Slc25a25 Slc25a48 Slc29a1 Slc34a2 Slc38a3 Slc39a4 Slc45a3 Slc6a6 Slc6a9 Slco1a4 Smc2 Sparcl1 Spc24 Spc25 Spring1 Srrm2 Srxn1 Stac3 Syne2 Synpo Tasor2
Tbc1d14 Tcea3 Thoc5 Tk1 Tmem218 Top2a Trmt61a Tstd3 Tuba4a Tyms Ube2c Upb1 Usp18 Usp38 Uspl1 Utp3 Xiap Zdhhc23 Zfp212 Zfp367 Zfp518b

Gene list: 3d KC
